Gene set: CRCGN014_HEPG2_24H:E04
Species: Homo sapiens
Database: Harmonizome dataset Carcinogenome Chemical Perturbation Carcinogenicity Signatures
Description: dichloroacetic-acid 41.0 um perturbation at 24 h in HEPG2 (Carcinogenome)
Set type: small molecule perturbation
Association: gene-small molecule perturbation associations by differential expression of gene following small molecule perturbation
Measurement: gene expression by L1000 assay

Increased expression (25):
- CHMP6 (charged multivesicular body protein 6)
- ATP11B (ATPase phospholipid transporting 11B (putative))
- PPARG (peroxisome proliferator activated receptor gamma)
- TIMM22 (translocase of inner mitochondrial membrane 22)
- BZW2 (basic leucine zipper and W2 domains 2)
- BACE2 (beta-secretase 2)
- HERC6 (HECT and RLD domain containing E3 ubiquitin protein ligase family member 6)
- CHN1 (chimerin 1)
- P4HTM (prolyl 4-hydroxylase, transmembrane)
- STK10 (serine/threonine kinase 10)
- MYLK (myosin light chain kinase)
- ABCC5 (ATP binding cassette subfamily C member 5)
- HOXA10 (homeobox A10)
- MAMLD1 (mastermind like domain containing 1)
- MCM3 (minichromosome maintenance complex component 3)
- SNAP25 (synaptosome associated protein 25)
- GPER1 (G protein-coupled estrogen receptor 1)
- UBQLN2 (ubiquilin 2)
- KLHL21 (kelch like family member 21)
- PLS1 (plastin 1)
- CXCL2 (C-X-C motif chemokine ligand 2)
- NUSAP1 (nucleolar and spindle associated protein 1)
- VAV3 (vav guanine nucleotide exchange factor 3)
- RAB31 (RAB31, member RAS oncogene family)
- SMIM40 (small integral membrane protein 40)

Decreased expression (15):
ZMIZ1, PCNA, OXA1L, NRIP1, ACOT9, SUPV3L1, NGRN, FGFR4, FASTKD5, PLEKHJ1, LDHD, TM9SF3, KDM3A, PPOX, RNF167
